# CPC013 SKB 24H-BRD-K16541732-10.0

Organism: Homo sapiens
Source: Enrichr library LINCS L1000 Chem Pert
Set type: genes differentially expressed after treatment with a drug or compound
Resource: https://clue.io/

Up-regulated or higher (78):
CNOT1 C5 ZNF814 TIMP3 ENTPD4 CNPPD1 NTRK2 KIAA0753 STAC CLDND1 ZNF816 ASGR1 TMEM50A FHL5 BICD2 ZNF813 CHI3L1 GGTLC1 ATXN2L DYRK2 NOP14-AS1 PMM2 ANP32CP CDK13 CAD
ARHGEF3 GGT1 CCNI AP2B1 CCND1 GTPBP8 ALDH1L1 HLF GOLGA3 HEXB CPSF7 FGFR2 DGCR8 AGA VIPAS39 GART SLC39A4 CLEC11A DPT PRKAG2 BCLAF1 FMO3 TUBB6 CLEC10A STK10
CYP2J2 GALNT3 ARIH1 GP9 CEP76 MVB12B B4GALNT1 CASP6 PTPRF ASF1B ACOX1 DCTN5 CDC14A PTK2B ALMS1 EPRS1 VPS35L APOE HRAS ARMC6 QPCTL ACOT7 ASB6 DNASE1L2 ADH5
AIRIM AVIL APOOL

Down-regulated or lower (29):
ACAA2, ADAM17, ANKRA2, APOC4, ASGR2, AURKA, BAD, BCLAF1, CCDC25, CCND2, CMPK1, COPZ1, CRB1, DPT, EDA2R, EXOG, GMFB, NQO2, NUP133, PPIB, PPP1R7, REEP4, RFPL2, RPA1, SHC1,
SOX11, WDR83OS, WNT7A, WSB2
